Organism: Homo sapiens
Source: Enrichr library LINCS L1000 Chem Pert
Set type: genes differentially expressed after treatment with a drug or compound
Resource: https://clue.io/

Up-regulated or higher (42):
ABLIM1, ACTL8, ADCY2, AMZ2, AP1S2, AP3S2, ARHGAP33, ASMT, BCR, CAPNS1, CAPRIN1, CDC14B, CEP83, CGREF1, CHD3, CLDN7, CLEC7A, COL8A1, CPS1, CPS1-IT1, DENR, DHRS12, DHRS2, DSP, EIF5A,
ELK4, ESYT1, FAM13B, FMO2, FUBP1, GYS1, HCG4B, JPT2, PMP22, PSMC6, SBSPON, SGCB, ZNF783, ZNF862, ZNHIT2, ZPBP, ZSCAN12

Down-regulated or lower (84):
- AKAP13 (A-kinase anchoring protein 13)
- ALDH7A1 (aldehyde dehydrogenase 7 family member A1)
- ALOX5AP (arachidonate 5-lipoxygenase activating protein)
- ATP2B3 (ATPase plasma membrane Ca2+ transporting 3)
- ATXN10 (ataxin 10)
- BAHCC1 (BAH domain and coiled-coil containing 1)
- BEX4 (brain expressed X-linked 4)
- BRD3OS (BRD3 opposite strand)
- CACNA1G (calcium voltage-gated channel subunit alpha1 G)
- CCND2 (cyclin D2)
- CDH3 (cadherin 3)
- CMKLR1 (chemerin chemokine-like receptor 1)
- CNKSR1 (connector enhancer of kinase suppressor of Ras 1)
- CRELD2 (CRELD disulfide isomerase 2)
- CTRB2 (chymotrypsinogen B2)
- CTTN (cortactin)
- DDX31 (DEAD-box helicase 31)
- EDA2R (ectodysplasin A2 receptor)
- ETF1 (eukaryotic translation termination factor 1)
- FERMT2 (FERM domain containing kindlin 2)
- H2BC8 (H2B clustered histone 8)
- HNRNPA3 (heterogeneous nuclear ribonucleoprotein A3)
- IARS2 (isoleucyl-tRNA synthetase 2, mitochondrial)
- IDUA (alpha-L-iduronidase)
- IGFBP1 (insulin like growth factor binding protein 1)
- IL17RC (interleukin 17 receptor C)
- IL22RA1 (interleukin 22 receptor subunit alpha 1)
- INPP5B (inositol polyphosphate-5-phosphatase B)
- INPP5D (inositol polyphosphate-5-phosphatase D)
- ITGA2 (integrin subunit alpha 2)
- ITGB1BP1 (integrin subunit beta 1 binding protein 1)
- ITSN1 (intersectin 1)
- ITSN2 (intersectin 2)
- JUN (Jun proto-oncogene, AP-1 transcription factor subunit)
- KCNK5 (potassium two pore domain channel subfamily K member 5)
- KRIT1 (KRIT1 ankyrin repeat containing)
- LILRB3 (leukocyte immunoglobulin like receptor B3)
- LPCAT4 (lysophosphatidylcholine acyltransferase 4)
- MAP2K2 (mitogen-activated protein kinase kinase 2)
- MAP2K7 (mitogen-activated protein kinase kinase 7)
- MATCAP2 (microtubule associated tyrosine carboxypeptidase 2)
- MEIS3P1 (Meis homeobox 3 pseudogene 1)
- MPZL1 (myelin protein zero like 1)
- MT1G (metallothionein 1G)
- MTMR7 (myotubularin related protein 7)
- NBR1 (NBR1 autophagy cargo receptor)
- NCR3 (natural cytotoxicity triggering receptor 3)
- NEU2 (neuraminidase 2)
- NOX4 (NADPH oxidase 4)
- NPEPL1 (aminopeptidase like 1)
- NR4A3 (nuclear receptor subfamily 4 group A member 3)
- NRSN2 (neurensin 2)
- NRTN (neurturin)
- NSUN6 (NOP2/Sun RNA methyltransferase 6)
- NTRK2 (neurotrophic receptor tyrosine kinase 2)
- NUP88 (nucleoporin 88)
- OR10J1 (olfactory receptor family 10 subfamily J member 1)
- OR2B2 (olfactory receptor family 2 subfamily B member 2)
- PHKA1 (phosphorylase kinase regulatory subunit alpha 1)
- PKLR (pyruvate kinase L/R)
- POU4F2 (POU class 4 homeobox 2)
- PPP2R3A (protein phosphatase 2 regulatory subunit B''alpha)
- PRKCI (protein kinase C iota)
- PRX (periaxin)
- RASGRP2 (RAS guanyl releasing protein 2)
- RBKS (ribokinase)
- REEP4 (receptor accessory protein 4)
- RFX1 (regulatory factor X1)
- RPA1 (replication protein A1)
- RREB1 (ras responsive element binding protein 1)
- SERPINB13 (serpin family B member 13)
- SMC3 (structural maintenance of chromosomes 3)
- SPINK2 (serine peptidase inhibitor Kazal type 2)
- SYNRG (synergin gamma)
- TCF12 (transcription factor 12)
- TCP11L1 (t-complex 11 like 1)
- TFAP2A (transcription factor AP-2 alpha)
- TM4SF1 (transmembrane 4 L six family member 1)
- TMT1A (thiol methyltransferase 1A)
- TSKU (tsukushi, small leucine rich proteoglycan)
- WNT7A (Wnt family member 7A)
- WSB2 (WD repeat and SOCS box containing 2)
- YRDC (yrdC N6-threonylcarbamoyltransferase domain containing)
- ZKSCAN5 (zinc finger with KRAB and SCAN domains 5)

Gene list: CPC012 NPC 24H-BRD-A30455275-10.0
